Regulators of L1 retrotransposition in K-562
Homo sapiens, BioGRID ORCS

L1-G418R retrotransposition reporter|The cells become G418R antibiotic-resistant only when the L1-G418R reporter undergoes a successful retrotransposition event after dox induction|cells transduced with sgRNAs targeting L1 suppressors would have more retrotransposition events than negative control cells and would be enriched through the G418 selection; conversely, cells transduced with sgRNAs targeting L1 activators would be depleted.

Cells: K-562 (Chronic Myeloid Leukemia Cell Line)
Setup: Timecourse, 17 Days
Phenotype: protein/peptide accumulation
Library: Bassik Human CRISPR Knockout Library (CRISPRn, knockout, Cas9)
Format: Pool, phenotype screen
Genes scored: 20488
Analysis: CasTLE
Hit criterion: Score.3 (q-Value) < 0.1
Study: Liu N (2018), PMID 29211708

Hits (25):
- TASOR (transcription activation suppressor): CasTLE Score 78.8
- MORC2 (MORC family CW-type zinc finger 2): CasTLE Score 76.8
- ZBTB17 (zinc finger and BTB domain containing 17): CasTLE Score 49.2
- SETX (senataxin): CasTLE Score 42.8
- RAD51B (RAD51 paralog B): CasTLE Score 41.8
- MOV10 (Mov10 RNA helicase): CasTLE Score 39.4
- MPHOSPH8 (M-phase phosphoprotein 8): CasTLE Score 38.2
- CDK10 (cyclin dependent kinase 10): CasTLE Score 36.4
- NPRL3 (NPR3 like, GATOR1 complex subunit): CasTLE Score 35.9
- CCR5 (C-C motif chemokine receptor 5): CasTLE Score 34.9
- NPRL2 (NPR2 like, GATOR1 complex subunit): CasTLE Score 32.4
- RPRD2 (regulation of nuclear pre-mRNA domain containing 2): CasTLE Score 32.2
- MCM9 (minichromosome maintenance 9 homologous recombination repair factor): CasTLE Score 30.7
- ST20 (suppressor of tumorigenicity 20): CasTLE Score 30.6
- YJU2B (YJU2 splicing factor homolog B): CasTLE Score 28.9
- XPNPEP1 (X-prolyl aminopeptidase 1): CasTLE Score 28
- PCGF2 (polycomb group ring finger 2): CasTLE Score 27.1
- SUPT6H (SPT6 homolog, histone chaperone and transcription elongation factor): CasTLE Score 26.9
- COA7 (cytochrome c oxidase assembly factor 7): CasTLE Score 26.7
- RCL1 (RNA terminal phosphate cyclase like 1): CasTLE Score 26.2
- PUDP (pseudouridine 5'-phosphatase): CasTLE Score 25.8
- NAA38 (N-alpha-acetyltransferase 38, NatC auxiliary subunit): CasTLE Score 25.3
- FANCI (FA complementation group I): CasTLE Score 24.8
- RNASEH2C (ribonuclease H2 subunit C): CasTLE Score 23.8
- ZFR (zinc finger RNA binding protein): CasTLE Score 23.6
